GSE98973 3 V 2 SORAFENIB MOUSE
Mus musculus, Enrichr library RummaGEO DrugPerturbations 2025

Study: GSE98973
Set type: genes differentially expressed after treatment with a drug or compound
Resource: https://rummageo.com/

Down-regulated or lower (7):
Tm4sf5, Uap1l1, Prss16, Cpa1, Capns2, REN, Sack1f
